GSE101239 4 V 6 VALPROIC ACID MOUSE
Mus musculus, Enrichr library RummaGEO DrugPerturbations 2025

Study: GSE101239
Set type: genes differentially expressed after treatment with a drug or compound
Resource: https://rummageo.com/

Up-regulated or higher (1086):
Apoe, Ets2, Gprc5b, Foxn2, Zfp365, Glrb, Pdcd6ip, Npas4, Cpe, S100b, Pgcka1, Vcan, Msi2, Vamp4, Slc9d1, Itpkb, Nalcn, Cdh20, Sh2b3, Aldh2, P3h4, Tpcn2, Klhl5, Rcan3, Lmbrd1,
Col11a2, Mttp, Ppm1k, Tmem163, Tiparp, Sash1, Fos, Meox1, Chst11, Itm2c, Slc44a1, Tln1, Pdpn, Gatm, Epn2, Nebl, Grid2ip, KIAA1614, Rhog, Chst5, Bhlhe41, Baalc, Mtarc2, Creld2, Erbb3,
Reep3, Tmem106b, Clu, Jam3, Ptn, Smim32, Amotl1, Ctsb, Ctso, Septin4, Vipr2, Adgrv1, Crip1, Renbp, Slc15a2, Ankrd28, Soat1, Aplp2, Pxn, Pex5l, Galnt13, Calb2, Itgav, Acadm, Serpind1,
Ctsd, Mmp2, Lad1, Arhgap31, Cflar, Ate1, Atp6v0e, Prune2, Slc35g1, Dock11, Selenot, Tril, Sbds, Zfp36l1, Il17rc, Hsd17b8, Aldh5a1, Ggta1, Frmd7, Gpr158, Lrrc57, Slc12a4, Lsamp, Pdgfrb, Notch3,
Inpp5b, Phldb2, Cyp27a1, Egfr, Pkd2, Sesn3, Prkg1, Col9a2, Slc1a1, Parp3, Tm4sf1, Tjp2, Tmed5, Cxxc5, Adgrg6, Slc7a3, Agmo, Zfp488, Vsir, Vat1l, Aldoc, Fam184a, Smoc2, Slc38a3, Rsu1,
Kcnc3, Hes5, Armcx3, Lipa, Numb, Kcnk1, Alg6, Nr4a1, Irx3, Hip1, Plpp3, Nrip3, Tm7sf3, Gjb1, Gldc, Kcne4, Bmp7, Lrp1b, Slitrk2, Nxt2, Plp1, Spag9, Hsd11b1, Sec11c, Nova1,
Mb21d2, Megf10, ZNF853, Anxa7, Fnbp1, Smad3, Txndc5, R3hcc1l, Plec, Tbc1d12, Selenop, Aldh7a1, C1qb, Eci1, Ncald, Slc6a3, Slc39a12, Cbx7, Asic4, Fam228b, Mid1ip1, Phlpp1, Smtn, Npr1, Tpp1,
Tfpi, Clic5, Cyld, Fmn2, B4gat1, Chpt1, Slco2b1, Qsox1, Lrrc4c, Fkbp9, Asic1, Sox8, Ece1, Elfn1, Col18a1, Hc, Itm2b, Slco1c1, Snx5, Htra1, Itih3, Bricd5, Nkain4, Adamts6, Lrif1,
Rnf13, Ltbp3, Il33, Tmem200b, Fam234a, Ptgds, Syt9, Tle6, Epas1, Nherf2, Mrtfa, Sulf2, Wasf3, Il6st, Filip1l, Pdzd2, Fndc3a, Pde3a, Pde4c, Nek7, Fbxo2, Lamc1, Minar1, Mmd2, Gipc3,
Asah1, Caskin2, Acp6, Gabra3, Lhfpl3, Nherf1, Prdx5, Slc33a1, Cdo1, Tmed7, Stambpl1, Eml6, Rasgrp2, Borcs7, Asrgl1, Emc7, Sfxn5, Xylt1, Pld1, Adam18, Etv1, Cd2ap, Aspn, Dtymk, Stard13,
Dgka, Rhoc, Ctdspl, Adgra1, Tdrd7, Bcan, Abtb2, Fhl2, Hrk, Mfsd2a, Mertk, Lats2, Zbtb4, B2m, Rora, Psap, Brinp1, Ugdh, Ctss, Akap12, Cyp7b1, Zdhhc14, Ptpn14, Itpr2, Itgb8,
Syt2, Hfe, Insc, Irag1, Itga9, Cmbl, Pnma3, Wls, Ermp1, Ctdsp2, Riox2, Ptprm, Luzp2, Folh1, Rftn2, Gjb6, Ntn1, Atp1b2, Tspan4, Serinc5, Ctsl, Klf3, Cryz, Cbr3, Polk,
Gucy1b1, Dennd2a, Smoc1, Ace2, Map7d2, Pcolce, Pias3, Ppp1r12a, Rgs4, Tap1, Dusp1, Spock2, Tanc1, Plxdc2, Ifit2, Hrh1, Cav2, Cd14, Unc5c, Sox17, Svil, Slc19a3, Daam2, Ndrg2, Cd53,
Antxr1, Pid1, Acan, Marveld1, Arap2, Dpp10, Marchf1, Mmp16, Selenos, Crppa, Cd63, Pik3r1, Extl1, Lgi3, Canx, Dusp15, Timp3, Plpp4, Rsad2, Taf8, Elfn2, Dgkb, Tsr2, Gpc5, Phlda1,
Adgre5, Slc14a1, Amz1, Cobll1, Parvb, Serpine2, Dgkz, Fchsd2, Shc4, Tmbim6, Pcdha8, Grin3a, S1pr3, Omg, Utrn, Nxph1, Snx14, Pcp4, Cldn11, Cd81, Cmtm4, Snx25, Rassf9, Rhob, Emx2,
Lamp2, Zscan26, Usp24, Tns1, Angptl1, ZNF483, Pcdh17, Ttyh1, Tsen15, Edn1, Tceal3, Cdkn2c, Qki, Erap1, Ndfip2, Phyhipl, Dusp3, Acsbg1, Sik3, Dzank1, Entpd2, Cbs, G6pc3, Zdhhc2, Il13ra1,
Casq2, Parm1, Rap1gap, Il17rd, Ptpre, Tmem255a, Mrc1, Sytl2, Tmx3, Megf11, Sh3d19, Slc22a8, Ero1b, Mfap3l, Sumf1, Qtrt2, Fut8, Tnr, Adgb, Shc2, Pla2g7, Spp1, Sgpp1, Tbc1d4, Id1, Septin7,
Snx1, Myo6, Lrrn1, Cpox, Rcn1, Rcsd1, C1galt1, Lrrtm2, Ifngr1, Myh6, Ramp2, Emc3, H6pd, Ggh, Acsl1, Pianp, P2ry14, Pstpip1, Siral2, Prrt1, Dmd, Atp1b1, Tnfrsf11b, Axl, Lims1,
B3gnt7, Vxn, Zc3hav1, Inf2, Pcdhgc3, Fam89a, Fam3c, Lamp1, Insyn2b, Csmd2, Slc30a1, Creb3l2, Unc80, Cpeb2, Caprin2, Trpc1, Il15, Sipa1, Ppp1r15a, Inava, Sparcl1, Fndc1, Rasa3, Abhd3, Hexb,
Ss18, Pacsin2, Dab2, Slc6a11, Cysltr2, Fam114a1, Cnbd2, Psat1, Rnf141, Zfp36, Arl4a, Acsf2, Isoc1, Dbx2, Setd7, Vgf, Adamts9, Gabpb2, Myo10, Apcdd1, Myrf, Ipo9, Scel, Tnfrsf12a, Eps8l1, Dock9,
Inpp4b, Sgk1, Gpnmb, Arhgap20, Ttyh2, Dcaf6, Ncoa3, Plaat1, Nr3c1, Tmem62, Susd4, Nlgn3, Pgbd5, Tmem176b, Pcdh20, Spaar, St6galnac6, Slc1a4, Nodal, Rgs9, Phldb1, Dpy19l4, Ajm1, Atg16l2, Fundc1,
Kazn, Ntrk2, Pcdh15, Fip1l1, Ilf2, Farp1, Sirt2, Ptprj, Egr3, Itprid2, Gpr37l1, Tgfa, Pear1, Iffo1, Akap7, Cd164, Cimap1d, Lpcat2, Ncam2, Rab31, Pttg1ip, Ephx2, Flt3l, Chd7, Trip4,
Gpr37, Pdlim5, C1ql2, Usp54, Dram2, Dll4, Caskin1, Fkbp2, Rhoj, Pals1, Agpat5, Dnajb14, Plppr5, Slc26a6, Itgb5, Fermt2, Rtkn, Pcdh11x, Tspan3, Tgfb2, Ptprz1, Cxcl14, Pls3, Pik3ip1, Wipi1,
Degs1, Abca1, Igfbp7, Sntg1, Per2, Slc52a3, Sparc, Rbms1, Dennd2b, Wdr1, Lgmn, Tmem47, Gpld1, Vwa1, Plpbp, Rapgef3, Armh4, Sstr1, Hrct1, Tob1, Krt222, Thrsp, Ccdc39, Anks1b, C1ql3,
Sh3bp4, P4ha1, Gnai2, Noct, Kank1, Matn1, Csmd1, Tlcd5, Slitrk3, Egr1, Pcsk6, Bcam, Egflam, Rit2, Slc29a1, Adgrl4, Dnmbp, Zc3h12b, Gria4, Ugt8a, Plxnb3, Ehhadh, Cavin1, Rhoa, Ppt1,
Ca8, P2ry2, Plcd1, Zhx2, Prox1, Tmem64, Prdm1, Epdr1, Wscd1, Maml2, Irx1, Astn2, Adap2, Mlc1, Dock10, Pmel, Stx4a, Cnot6l, Tpm1, Sema5a, Sema3e, Ice2, Synm, Arap1, Grk3,
Arid3c, Smox, Pgp, Btg2, Sorcs1, Lima1, Lbh, Sirpa, Sncg, Srgn, Ptbp3, Laptm5, Epb41l2, Clmn, Gfra1, Foxo3, Itgb2, Kndc1, Ddrgk1, Stat3, Fmr1, Adamtsl5, Frmd8, Gal3st1, Cp,
Gsap, Nacc2, Arhgef3, Prps2, Slc6a1, Ldaf1, Tmem132b, Rgcc, Kcnj16, Xiap, Abhd2, Aard, Plekhg3, Cald1, Ghdc, Gpr108, Bgn, Prrx1, Srpk3, P2rx7, Acot6, Gpt2, Ppp3cc, Jun, Abcg2,
Slc10a7, Prss23, Dnajc15, Sgsm1, Fkbp14, Otud1, Cldn12, Shfl, Bhlhe40, Sgk3, Tmem135, Stxbp5l, Plaat3, Crlf3, Cfap69, Naga, Add3, Map3k7cl, Uap1l1, Ifitm10, Ninj2, Rgs5, Ptar1, Gpcpd1, Mif4gd,
Ampd3, Fgfrl1, Phyh, Resf1, Grid1, Ntn4, Tram1, Foxo1, Atf4, Osgepl1, Fuca2, Fbp1, Cc2d2a, Cfh, Camk2d, Slc25a15, Impact, Ptch1, Bcas1, Trim15, Pla1a, Stom, Eogt, Perp, Sdc4,
Chadl, Slc6a13, Gpr155, Nipal3, Plxdc1, Gabra1, Ehd3, Rnf180, Tmem59, Tgfb1i1, Proser2, Abhd17b, Arpin, Dennd10, Slc46a3, Cercam, Cracdl, Mro, Adcyap1r1, Tmem129, Csrp1, Tspan15, Plekhh3, Grik4, Id3,
Pbxip1, Synpr, St8sia6, Btd, Slc23a2, Ell2, Plk5, Col27a1, Spry2, Ebf4, Gjc3, Lrp4, Enpep, Dock1, Tasor, Nalf1, Heyl, Nostrin, Magt1, Syne1, Plod1, Rigi, Ppm1m, Serping1, Nhlh1,
Jag1, Hsd17b11, Glud1, Apmap, Adam23, Map3k1, Marcks, Tbx3, Eeig1, Arid5a, Per3, Septin8, Chst2, Npepl1, Afap1l1, Fxyd6, Glul, Col12a1, Crtap, Vsig10, Myh9, Snap23, Cgnl1, Lrrk2, Asap3,
Akap13, Gabrb1, Steep1, Abat, Gltp, Htatip2, Gnb4, Prag1, Septin2, Gadd45g, Aldh6a1, Kcnj8, Tmem255b, Adora1, Msn, Arl8b, Grk5, C1qc, Ccrl2, Padi2, Pcmtd2, Ppt2, Pcgf5, Smim10l1, Pura,
Zfp36l2, Itm2a, Pttg1, Rdh5, Gja1, Fat1, Frzb, Trib1, Nbl1, Prkcb, Mpdz, Nrxn1, Jam2, Spata13, A4galt, Tmem209, Etfdh, Il1rap, Hsd17b12, Mettl15, Ppfibp1, Anxa6, Vamp3, Stat5b, Tspan7,
Tjp1, Dusp5, Mbnl2, Ostf1, Dpyd, Stard9, Pon2, Spon1, Fam117a, Adam15, Nol3, Klf4, Abcc9, Adam9, Idua, Smpdl3a, Plekhf1, Pnpla2, Rhbdd1, Tatdn3, Fa2h, Mfge8, Eps8l2, Lrp1, Atp1a1,
Tmem9b, Dlc1, H1f2, Acsl3, Als2cl, Ier2, Slc41a1, Grtp1, Gria3, Inppl1, Trim25, Npc1, Mylk, Tns3, Prkcq, Ggact, Lgi1, Pnpla6, Evi2a, Crebrf, M6pr, Nrxn2, Stat1, Gm2a, Junb,
Nid1, Irx6, Specc1, Gpm6b, Dtna, Kcna2, Psmb8, Eea1, Cpq, Zfyve16, Adm, Syt11, Dnajb1, Bfsp2, Tcn2, Nbeal2, Cpt1a, Sypl1, Gramd2b, Ndp, Bet1, Malt1, Kifc3, Dnm3, Dnajb9,
Kyat1, Lyst, ZNF660, Tgm2, Lhfpl2, Zeb1, Tmem109, Slc1a2, Timp4, Fam149a, Tmed10, Dst, Gnptg, Igsf9b, Ltbp4, Arhgap24, Hexim1, Usp53, Cnp, Cmtm6, Lrtm2, Arhgef10, Ptgr3, Steap2, Galnt10,
Gpx8, Txndc16, Pnpla7, Cx3cl1, Abhd12, Serinc3, Slc12a9, Eps8, Lrrtm4, Col9a3, Kbtbd11, S100a13, Dpp6, Susd5, Afg1l, Slpi, Ttc14, Nfatc2, Ednra, Trh, Retreg1, Clk1, Hdhd5, Klf6, Stim1,
Fcho2, Ccnl1, Zhx3, Egr2, Rassf3, Hspa4l, Lgi4, Cx3cr1, Arsb, Afap1l2, Cadm2, Tnrc18, Tef, Gng12, Csmd3, Adam12, Stard5, Col4a1, Nupr1, Rbl2, Tcf7l2, Cdh10, Lgals8, Med12l, Nfkb1,
Decr1, Appl2, Mgll, Csgalnact1, Ets1, Aldh9a1, Zcchc24, Neu4, Fbln2, Jph1, Tbx1, Cln3, Endod1, Elk3, Faim2, Ngef, Hsf4, Arhgef19, Nsmaf, Agps, Selenof, Ufl1, Kcnj10, Ccn1, Abcd3,
Stk32a, Nipsnap2, Smim30, Hip1r, Chst3, Ecm2, Rnf43, Purb, Ptprr, Lrig1, S100a3, P4htm, Stxbp5, Helz2, Slc12a2, Sox10, Zdhhc23, Dusp11, Sema5b, Slc1a3, Ednrb, Snx22, Kif19a, Itgb1, Txnip,
Syn2, Cntn1, Efs, Tafa4, Tcirg1, Tesk2, Creg1, Coxfa4l2, Kiz

Down-regulated or lower (320):
Kif21b, Homer1, Fam168b, Rcbtb1, Kdm2b, Plcb2, Brsk1, Bach2, Tdrd1, Pheta2, Scrt1, Penk, Ctnna2, Dlgap4, Cd24a, Rxfp3, Rab3c, Dlk1, Cic, Lipg, Tcf20, Ly6g5b, Atxn7l3, Celf3, Cux2,
Dlg4, Zswim5, Ankrd63, Tacr3, Nell2, Reep1, Nono, Dhx57, Cacna2d1, Srrm4, Ptpn1, Pum1, Ssbp2, Kcng3, Ahnak2, Pcdh8, Gdi1, Septin9, Fam171a2, Rnps1, Rai14, Mycn, Epha5, Slco4a1, Map1b,
Ntng1, Dpysl3, Fhod3, Csrnp2, Celf5, Fam237b, Agbl4, Rusc1, Mta2, Phf21b, Pafah1b2, Nsg1, Atat1, Bcl9, Hivep2, Pcbp4, Pnoc, Arhgap33, Celf4, Hunk, Ehmt2, Plppr3, VENTX, Casq1, Prr22,
Ago1, Robo1, Olfm4, Cxadr, Pabpc1l, Slc45a3, Tmem131l, Kcnk5, Tmem132a, Mef2c, Dcun1d4, Dpysl5, Ssbp3, Tiam2, Rtn4rl2, Fscn1, Phc1, Pomc, Ppfia2, Vim, Nbea, Hrh3, Usp22, Cd160, Idh1,
Mpped1, Serinc2, Adcyap1, Epha3, Foxp4, Bcl7a, Plag1, Mmp9, Gcg, Celf2, Nol4l, Tssk6, Pak6, Otx2, Nfasc, Klhl29, Chd3, Alox5ap, Pp2d1, Dmrt2, Bcl11b, Znrf1, Ttc28, Tenm3, Ephb2,
Kcnv1, Sox11, Dpy19l1, Fezf2, Crmp1, Epha6, Nxph2, Septin6, Csnk1e, Ube2ql1, Zbtb12, Abracl, Cd109, Lsm14b, Armc10, Mn1, Slc26a9, Dio3, Npy2r, Upk1a, Cdk5r1, Tsacc, Neurod6, Cpne4, Podxl2,
Art5, Wwc1, Tmem151b, Unc13b, Ribc1, Maged1, Wdr47, Msi1, Muc1, Bcl11a, Trim28, Fbxl19, Cbln2, Sst, Mst1r, Hsdl1, Cdkn1c, Fam72a, Bag6, Zmiz2, Tspan18, Lancl3, Zfp518b, Drd4, Fcer2a,
Ttn, Sec16b, Ywhag, Pdzd4, Cdh7, Hs3st5, Ina, Phex, Dbn1, Klhl7, Map7d1, Ooep, Plxna4, Creb3l4, Cr2, Shtn1, Nek11, Chrnb2, Lmo7, Ptprh, Hs6st2, Hnrnpa0, Kif27, Pip5k1c, Trpv6,
Nacad, Gabrd, Clstn2, Ngfr, Stmn2, Nrep, Cdk4, Lmnb1, Pde9a, Trpc6, Plcxd3, Ano8, Magel2, Grp, Kcnq2, Hcn4, Dazap1, Bcl2l1, Tmem150b, Rasal1, Pgam2, Htr2a, Rab11fip4, Zfp784, Jph4,
Sox5, Gpc2, Rgs12, Neurod2, Tnrc18, Ebi3, Ss18l1, Cdkl1, Drd1, Tmem229b, Adgrl2, Mark1, Itprid1, Bsn, Lhx6, Lmtk3, Igfbp2, Ubap1l, Cited2, Top2b, Elmod1, Skap1, Nsg2, Lenep, Atp1a3,
Tdg, Tnrc6c, Slc8a1, Zfp462, Rbfox2, Stac, Cyria, Jpt1, Srpx, Efnb3, Frmd4a, Cntn2, Cacng3, Natd1, Cacnb3, Samd3, Ube4b, Git1, Tas1r3, Ank2, Tfap2d, Ush1c, Macroh2a2, Cdh2, Gpr139,
Dpf1, Kcns2, Ankrd13b, Scyl2, Abr, Mpp4, Elavl3, Rtl1, Anapc5, Rnf220, Trp53i11, Fgl1, Ccdc177, Id2, Casz1, Ssc5d, Kif5a, Hmgcr, Rspo2, Serpini1, Acvr1b, Kdm5b, Trpc7, Foxg1, Efnb1,
Acap1, Trat1, Adamts7, Cdh12, Lrp2, Rgmb, Tymp, Ttyh3, Slc8a2, Slc26a7, Cdh23, Kcnmb2, Ark2c, Akt3, Sh2d7, Kcnk12, L1cam, Islr2, Nisch, Fhip1a
